BRD-K12502280_TG-101348_BT20_3_h_0.04_um
Homo sapiens, Harmonizome dataset LINCS L1000 CMAP Signatures of Differentially Expressed Genes for Small Molecules

Set type: small molecule perturbation
Association: gene-small molecule associations by differential expression of gene following small molecule perturbation
Measurement: gene expression by L1000 assay

Increased expression (11):
NAV3, FZD7, MME, MATN2, KLK6, CXCL14, P4HTM, HDGFL3, OXTR, HMG20B, TMEM97

Decreased expression (19):
- MTA1 (metastasis associated 1)
- S100A10 (S100 calcium binding protein A10)
- DHRS2 (dehydrogenase/reductase 2)
- KRT4 (keratin 4)
- GCLC (glutamate-cysteine ligase catalytic subunit)
- PDE4A (phosphodiesterase 4A)
- ACTR2 (actin related protein 2)
- MFAP2 (microfibril associated protein 2)
- TCF4 (transcription factor 4)
- PEG10 (paternally expressed 10)
- CRKL (CRK like proto-oncogene, adaptor protein)
- IFI16 (interferon gamma inducible protein 16)
- SPTBN1 (spectrin beta, non-erythrocytic 1)
- TNS3 (tensin 3)
- ETS2 (ETS proto-oncogene 2, transcription factor)
- S100A8 (S100 calcium binding protein A8)
- SLC39A8 (solute carrier family 39 member 8)
- 1060P11.3
- EPHX1 (epoxide hydrolase 1)
